Organism: Homo sapiens
Source: Harmonizome dataset Carcinogenome Chemical Perturbation Carcinogenicity Signatures
Set type: small molecule perturbation
Association: gene-small molecule perturbation associations by differential expression of gene following small molecule perturbation
Measurement: gene expression by L1000 assay

Increased expression (21):
COMP, PEX11A, E2F2, INPP4B, KIF5C, GNAI1, RPP38, RAI14, CNRIP1, OLFML2B, DMTF1, HOOK1, AGL, PSMD10, FAM171A1, CHAD, PARN, ACAA1, LYN, RARRES1, CPPED1

Decreased expression (21):
- HMG20B (high mobility group 20B)
- HSPA8 (heat shock protein family A (Hsp70) member 8)
- HACD3 (3-hydroxyacyl-CoA dehydratase 3)
- TNIP1 (TNFAIP3 interacting protein 1)
- ITGAE (integrin subunit alpha E)
- EXOSC4 (exosome component 4)
- PSMB8 (proteasome 20S subunit beta 8)
- P2RX5 (purinergic receptor P2X 5)
- MFSD12 (major facilitator superfamily domain containing 12)
- KRT14 (keratin 14)
- BTBD3 (BTB domain containing 3)
- PSMB9 (proteasome 20S subunit beta 9)
- MGLL (monoglyceride lipase)
- SGK1 (serum/glucocorticoid regulated kinase 1)
- GDF15 (growth differentiation factor 15)
- UQCR11 (ubiquinol-cytochrome c reductase, complex III subunit XI)
- CACTIN (cactin, spliceosome C complex subunit)
- CIAPIN1 (cytokine induced apoptosis inhibitor 1)
- FOXF2 (forkhead box F2)
- TENT4A (terminal nucleotidyltransferase 4A)
- CCL22 (C-C motif chemokine ligand 22)

Gene set: CRCGN016_MCF10A.WT.HP_24H:J21
nitrobenzene 11.42 um perturbation at 24 h in MCF10A.WT.HP (Carcinogenome)
